Organism: Homo sapiens
Source: Harmonizome dataset LINCS L1000 CMAP Chemical Perturbation Consensus Signatures
Set type: small molecule perturbation
Association: gene-small molecule associations by differential expression of gene following small molecule perturbation
Measurement: gene expression by L1000 assay

Increased expression (176):
CCNF KIF15 PIGB KIF23 LMNB1 KIF18B GTSE1 UNG KIFC1 CKAP2 ANGPTL4 CDCA3 JPH2 SRSF3 MUC3A TUBGCP5 AURKB SPDL1 TYROBP KIF11 CEP55 WDR82 CENPA CCHCR1 FBXO9
TROAP TDP1 CBX3 NCAPH2 RBL1 BLM ASTN2 AURKA KLHDC8A PPP1R2C FBXO24 CDKN2C TRMU FAM120C KIF20A VENTX PAGE4 SLC7A4 H1-3 SDHA KLK2 TCEAL2 PGM5 BCL7C NUSAP1
NDC80 RPRM TXN2 DEK SULT1B1 ARVCF FOXM1 MOB1A CHAF1A ARHGAP11A GIPR PARPBP CSDC2 KLK3 NCAPH ESPL1 TLR3 HTR1D CNP CCL25 ARMC7 FASTKD1 NEFH SLC6A8 PARP16
ZMYM1 ATP5F1A ZNF204P PIN1P1 XPO1 ZSCAN12 UTF1 GIPC2 CENPE CDADC1 SCO2 BUB1 PLK1 CCDC134 AP2M1 MEIS2 ZNF544 RAD51 SPC25 KPNA2 WDR62 ANAPC2 TMEM35A EMC9 ATXN7L3B
CNTRL PIN1 DRG1 KIF20B PCDHA10 MPHOSPH9 NCKIPSD H4C1 GPM6A ATOH1 THAP7 NPFFR1 BRME1 ASPM IPO8 SFMBT1 INSM1 MRM1 FOXH1 FKBP8 RBBP7 HERC5 TUG1 RAD54B MBD3
BIRC5 SUZ12 TEX13A CDC7 NCAPG NRBP1 DHX58 RASSF8 MGAT4A NDUFS6 PFDN6 MEP1A SLC8A1 ADGRB2 RNASEL MAT2B PRRC2A CDKAL1 CERK HMMR TMEM106C SPATA6 UCN RIBC2 LANCL2
CENPF ETV2 SLC14A1 TRIM14 CAMK2N1 FAM53B EPB41L4A LINC01587 UQCRC1 ZBTB7C NOX1 RPUSD2 WNT4 SEC14L4 SNRNP35 CYP11A1 TSPAN32 TOP2A MRM2 PPP1CC RNF121 MICALL2 CCDC57 MATK NCAPG2
CILK1

Decreased expression (157):
XBP1, TXNRD1, MANF, IER5, FOSL1, TRIB3, DDIT4, SLC43A3, HERPUD1, PDIA4, HSPA6, ARHGEF2, SPRY1, PRNP, TSC22D3, BAG3, PCK2, FGG, STC2, PPP1R15A, GFPT1, ECHDC3, DUSP5, HYOU1, EPCAM,
ACVR1, RFX3, AGR2, STIP1, SLIT2, ARMCX3, SERPINH1, PDIA5, IQCK, HSPA5, DNAJB1, DNAJB9, SHMT2, PPP2CB, EMP1, TFPI, RIPK2, FDFT1, P4HA2, CRELD2, C4BPA, ZBTB43, TMEM243, CHMP2A, UGDH,
C11orf24, PFDN2, LARP6, MLPH, TIMP3, NT5E, DYRK3, TSC22D2, SLC35B1, AHR, HSPA1A, POU2AF1, TFG, SERP1, AHCYL1, DNAJC10, HSPH1, TPBG, AKR1C1, GLRX, NPC1, EIF4EBP1, PER1, CD55, LRP8,
HMBOX1, ZBTB16, STK17B, YARS1, SPTLC2, KDSR, SQLE, FTSJ1, SASH1, PDIA6, VEGFD, LAMB3, SEL1L3, FGA, RPL36AL, PDE4DIP, PLK3, BTG1, SLPI, SHANK2, ALX1, SLC29A2, AKR1C2, TMBIM1, TJP2,
GNA15, GRB10, PAPSS1, MXD1, YWHAB, MS4A1, HSP90AB1, CACYBP, SLC38A1, RPN2, CSF1, NFKBIA, CDK2AP2, KATNB1, CA8, DCP1A, CHORDC1, BEX4, RSRC2, ATP2C1, FKBP11, SEL1L, BBS1, TPP2, ASNS,
DUSP6, DNAJC3, RAB7A, SPATS2L, SH2D3C, FOSL2, ACSL3, GNAI1, TNFSF9, ATP2B1, DUSP10, TAF4B, POLR3D, GOT1, CSTB, HPN, GTF3C3, SEMA4A, PTER, SMURF1, KLF9, MSX1, IL5RA, MAP2K1, CYB5R1,
C5, AREG, TMEM131L, KLF4, PHC2, ATF3, OXSR1

Gene list: BRD-K47903820
